LJP005 SKBR3 24H-GSK-1059615-3.33
Homo sapiens, Enrichr library LINCS L1000 Chem Pert

Set type: genes differentially expressed after treatment with a drug or compound
Resource: https://clue.io/

Up-regulated or higher (118):
- WIPI1 (WD repeat domain, phosphoinositide interacting 1)
- PILRB (paired immunoglobin like type 2 receptor beta)
- KDM3A (lysine demethylase 3A)
- HBP1 (HMG-box transcription factor 1)
- CCNG2 (cyclin G2)
- COL1A1 (collagen type I alpha 1 chain)
- HIVEP2 (HIVEP zinc finger 2)
- NUPR1 (nuclear protein 1, transcriptional regulator)
- AKAP9 (A-kinase anchoring protein 9)
- RPL31 (ribosomal protein L31)
- TGIF1 (TGFB induced factor homeobox 1)
- CST1 (cystatin SN)
- TSC22D3 (TSC22 domain family member 3)
- ANKRD36B (ankyrin repeat domain 36B)
- PDLIM5 (PDZ and LIM domain 5)
- ATXN1 (ataxin 1)
- STC2 (stanniocalcin 2)
- ACTA2 (actin alpha 2, smooth muscle)
- LCN2 (lipocalin 2)
- CTDSP2 (CTD small phosphatase 2)
- TNFAIP6 (TNF alpha induced protein 6)
- CRISP3 (cysteine rich secretory protein 3)
- GUSBP3 (GUSB pseudogene 3)
- SLC7A11 (solute carrier family 7 member 11)
- S100P (S100 calcium binding protein P)
- PAN2 (poly(A) specific ribonuclease subunit PAN2)
- NOTCH2NLA (notch 2 N-terminal like A)
- POLR1D (RNA polymerase I and III subunit D)
- PLAT (plasminogen activator, tissue type)
- GOLGA8A (golgin A8 family member A)
- ERBB2 (erb-b2 receptor tyrosine kinase 2)
- ZKSCAN1 (zinc finger with KRAB and SCAN domains 1)
- CEMIP (cell migration inducing hyaluronidase 1)
- IRS2 (insulin receptor substrate 2)
- THY1 (Thy-1 cell surface antigen)
- SECISBP2L (SECIS binding protein 2 like)
- HDAC6 (histone deacetylase 6)
- MXRA5 (matrix remodeling associated 5)
- BNIP3L (BCL2 interacting protein 3 like)
- UBXN7 (UBX domain protein 7)
- CTSS (cathepsin S)
- ITGAV (integrin subunit alpha V)
- LINC00342 (long independently transcribed non-coding RNA 342)
- VCAN (versican)
- CPD (carboxypeptidase D)
- TXNIP (thioredoxin interacting protein)
- ERBB3 (erb-b2 receptor tyrosine kinase 3)
- IFITM1 (interferon induced transmembrane protein 1)
- SLC2A10 (solute carrier family 2 member 10)
- SERPINE1 (serpin family E member 1)
- CALCOCO1 (calcium binding and coiled-coil domain 1)
- TNNT1 (troponin T1, slow skeletal type)
- ERBB4 (erb-b2 receptor tyrosine kinase 4)
- LOC100272216
- PTX3 (pentraxin 3)
- DSE (dermatan sulfate epimerase)
- GPR37 (G protein-coupled receptor 37)
- FCGR2A (Fc gamma receptor IIa)
- LXN (latexin)
- STXBP2 (syntaxin binding protein 2)
- TNFSF4 (TNF superfamily member 4)
- FNDC3B (fibronectin type III domain containing 3B)
- CDK19 (cyclin dependent kinase 19)
- TBL1X (transducin beta like 1 X-linked)
- PDCD6 (programmed cell death 6)
- GRB7 (growth factor receptor bound protein 7)
- FN1 (fibronectin 1)
- PTPN12 (protein tyrosine phosphatase non-receptor type 12)
- DOCK4 (dedicator of cytokinesis 4)
- NFAT5 (nuclear factor of activated T cells 5)
- RAPGEF2 (Rap guanine nucleotide exchange factor 2)
- DHRS2 (dehydrogenase/reductase 2)
- GSAP (gamma-secretase activating protein)
- IFRD1 (interferon related developmental regulator 1)
- YPEL5 (yippee like 5)
- NPIPB3 (nuclear pore complex interacting protein family member B3)
- IKZF1 (IKAROS family zinc finger 1)
- GOLGB1 (golgin B1)
- GDF15 (growth differentiation factor 15)
- SULT1A1 (sulfotransferase family 1A member 1)
- FNBP1L (formin binding protein 1 like)
- LIMK2 (LIM domain kinase 2)
- TARBP1 (tRNA guanosine 2 -O-methyltransferase TARBP1)
- ZMYM2 (zinc finger MYM-type containing 2)
- FOXO4 (forkhead box O4)
- PSAT1 (phosphoserine aminotransferase 1)
- STC1 (stanniocalcin 1)
- CYTH1 (cytohesin 1)
- NEAT1 (nuclear paraspeckle assembly transcript 1)
- SNHG32 (small nucleolar RNA host gene 32)
- RSRP1 (arginine and serine rich protein 1)
- NBPF10 (NBPF member 10)
- SLC31A2 (solute carrier family 31 member 2)
- TNFRSF10B (TNF receptor superfamily member 10b)
- MAN1A1 (mannosidase alpha class 1A member 1)
- TMEM63A (transmembrane protein 63A)
- TRIM22 (tripartite motif containing 22)
- VEGFA (vascular endothelial growth factor A)
- HERPUD1 (homocysteine inducible ER protein with ubiquitin like domain 1)
- C5AR1 (complement C5a receptor 1)
- OBSL1 (obscurin like cytoskeletal adaptor 1)
- ENPP4 (ectonucleotide pyrophosphatase/phosphodiesterase 4)
- CAMK2N1 (calcium/calmodulin dependent protein kinase II inhibitor 1)
- CBR3 (carbonyl reductase 3)
- SAT1 (spermidine/spermine N1-acetyltransferase 1)
- JARID2 (jumonji and AT-rich interaction domain containing 2)
- MARCKS (myristoylated alanine rich protein kinase C substrate)
- LOX (lysyl oxidase)
- QPCT (glutaminyl-peptide cyclotransferase)
- PHGDH (phosphoglycerate dehydrogenase)
- MAP3K8 (mitogen-activated protein kinase kinase kinase 8)
- GRN (granulin precursor)
- DDIT4 (DNA damage inducible transcript 4)
- N4BP2L2 (NEDD4 binding protein 2 like 2)
- CDK5RAP3 (CDK5 regulatory subunit associated protein 3)
- HNRNPD (heterogeneous nuclear ribonucleoprotein D)
- ADD3 (adducin 3)
- ABCG1 (ATP binding cassette subfamily G member 1)

Down-regulated or lower (115):
ADGRG2, ADH1B, AK1, ALDH1A1, ALDOC, ARPC5L, BIN1, BST2, C1orf116, C1QBP, CCL2, CCND2, CCND3, CD320, CDC25A, CDC42, CKS2, CLU, COMMD8, CTPS1, CTSH, CXCL13, CYB5A, CYP4B1, DCXR,
DNAJA1, DPH2, EBP, EFEMP1, EIF4E, ELOVL6, ENO1, FASN, FCER1A, FGFR2, FLRT3, FXYD6, GINS2, GNAS, GPD1L, GSTA1, HBB, HOPX, HSD17B10, HSPA1A, HSPD1, ICMT, ID1, IGHD, IGKC,
IGL, JCHAIN, JPT1, KRT13, KRT5, KRT6A, LAPTM4B, LAPTM5, LBR, LRP8, LTB, LUM, MALL, MAOB, MATN2, MGP, MRPL12, MSMO1, MYBL2, MYCBP, NAT1, NDUFS6, OLFM1, PARP2, PFN1,
PGRMC1, PI3, PLAC8, PNP, POP5, PPIC, PRMT1, PSIP1, PSMG1, PTGDS, RAB5IF, RBKS, REEP1, RPS6KA1, RRM2, S100A2, SDF2L1, SFN, SFTPB, SKP2, SLC27A2, SLC5A6, SLPI, SNRNP25, SPINK5,
SPP1, SPRR1A, SRM, STRA13, TCL1A, TIMM13, TIMM8B, TMEM147, TMEM97, TMX2, TPM1, TPSAB1, TRAPPC3, TSPAN8, TUBB4B
